Organism: Homo sapiens
Source: Harmonizome dataset CMAP Signatures of Differentially Expressed Genes for Small Molecules
Set type: small molecule perturbation
Association: gene-small molecule associations by differential expression of gene following small molecule perturbation
Measurement: gene expression by microarray

Increased expression (98):
CHAC1, HRH3, ADAM22, OPRK1, CLBA1, MT1X, MLLT10, TRANK1, ATF3, DOK4, HTR7, GDF2, CAMK4, SLC2A9, PLTP, TBC1D22B, MT1HL1, INSIG1, C11orf16, KLHL24, PLD1, MT1H, ADAMTS7, GSTT4, TRIM2,
WSB1, CREBBP, IDUA, TAPBP, ALDH7A1, CEACAM7, MAOA, MT1F, ITGB7, GEM, TUBB2B, MEGF6, FGF3, CCNG2, BMP8B, KLF12, ASTN1, PCDHB12, OR2F1, CFAP45, INHBE, MUC8, NHLH1, MT2A, AMPD3,
LPAR3, EGR1, ARHGEF28, COL4A2, ECM2, NUPR1, PIK3IP1, SLCO4C1, IRS2, DDIT3, SLC7A11, BCL6, BIRC7, IL21R, MAG, FUT6, VEGFA, DDIT4, PPFIBP2, KCNJ4, SRGN, FAM182B, ADAMTS8, YOD1, PMS2P3,
PCDHGA10, COL9A3, KLHL25, HAS2, PTTG2, TSC22D3, MAF, PPP1R15A, NEAT1, C1orf54, MXD4, ZEB1, TMBIM1, SPRR2B, SOX15, FEZ1, KRT83, PDE11A, MAFF, PHLDA1, CEACAM3, CSDC2, FGF18

Decreased expression (99):
ACTL8, ACTR8, ADM, AEN, AKAP7, AMPD2, APOLD1, ARHGDIG, ARHGEF1, ASPSCR1, B3GNT4, C1orf35, C1QTNF3, C8orf44, CAPN15, CATSPERZ, CBL, CCNE1, CDC42EP1, CEBPA, CLEC16A, CLN6, CNNM4, COPZ2, CPTP,
CRYBB2P1, CTSF, CUZD1, DEXI, DHX35, DUSP2, EFHD2, EFNA3, EGLN3, ELOVL4, ENTPD5, EXD3, FMOD, FOXI1, FURIN, GEMIN8, GNAZ, GPATCH3, GPR21, GPX2, HDAC4, HOXC5, IDI2-AS1, INPP5J, IRAK4,
IREB2, LMX1B, LY6D, MAP3K14, MORN1, MRPL44, MSI1, NDOR1, NLRX1, NOD1, NT5DC3, ODAD2, OSMR, OTUB2, PHOX2A, PIM2, PLEKHB1, PMP22, POMT2, RAD54L2, RASSF2, RNF122, RNF2, RNF208, SCAMP3,
SEMA7A, SERPINE2, SHARPIN, SIPA1, SLC25A21, SLC5A5, SMTN, SRPX, THNSL2, TMEM242, TPST2, TRAF5, TRMU, TUBA3C, UBXN6, UNC119, USB1, VEGFB, VIPR1, WLS, XK, ZDHHC14, ZNF10, ZNF862

Gene list: methylbenzethonium chloride-6045
